Set: vincristine_NCI-H23
Species: Homo sapiens
Database: Harmonizome dataset Tahoe Therapeutics Tahoe 100M Perturbation Atlas
Description: vincristine perturbation in NCI-H23 cell line (Tahoe Therapeutics)
Set type: drug perturbation
Association: gene-drug perturbation associations by differential expression of gene following drug perturbation
Measurement: gene expression by RNA-seq

Increased expression (100):
- AKAP12 (A-kinase anchoring protein 12)
- ERRFI1 (ERBB receptor feedback inhibitor 1)
- HSP90AB1 (heat shock protein 90 alpha family class B member 1)
- RPL3 (ribosomal protein L3)
- MYH9 (myosin heavy chain 9)
- ERO1A (endoplasmic reticulum oxidoreductase 1 alpha)
- TPM3 (tropomyosin 3)
- EEF2 (eukaryotic translation elongation factor 2)
- CALD1 (caldesmon 1)
- TPM2 (tropomyosin 2)
- SAMD4A (sterile alpha motif domain containing 4A)
- RAB7A (RAB7A, member RAS oncogene family)
- EXT1 (exostosin glycosyltransferase 1)
- LDHA (lactate dehydrogenase A)
- ACTN1 (actinin alpha 1)
- HERC4 (HECT and RLD domain containing E3 ubiquitin protein ligase 4)
- SLC2A3 (solute carrier family 2 member 3)
- KRT18 (keratin 18)
- HSPA8 (heat shock protein family A (Hsp70) member 8)
- HNRNPA1 (heterogeneous nuclear ribonucleoprotein A1)
- HIVEP2 (HIVEP zinc finger 2)
- DDAH1 (dimethylarginine dimethylaminohydrolase 1)
- RPS4X (ribosomal protein S4 X-linked)
- MSN (moesin)
- APLP2 (amyloid beta precursor like protein 2)
- SPAG9 (sperm associated antigen 9)
- YBX3 (Y-box binding protein 3)
- DNAJC5 (DnaJ heat shock protein family (Hsp40) member C5)
- PDLIM5 (PDZ and LIM domain 5)
- HSPA9 (heat shock protein family A (Hsp70) member 9)
- PCBP2 (poly(rC) binding protein 2)
- UAP1 (UDP-N-acetylglucosamine pyrophosphorylase 1)
- ZCCHC7 (zinc finger CCHC-type containing 7)
- SLC39A14 (solute carrier family 39 member 14)
- FLNA (filamin A)
- TPM4 (tropomyosin 4)
- ABL2 (ABL proto-oncogene 2, non-receptor tyrosine kinase)
- MYL12B (myosin light chain 12B)
- BNIP3L (BCL2 interacting protein 3 like)
- GBE1 (1,4-alpha-glucan branching enzyme 1)
- FKBP4 (FKBP prolyl isomerase 4)
- PPP3CA (protein phosphatase 3 catalytic subunit alpha)
- EIF3B (eukaryotic translation initiation factor 3 subunit B)
- DENR (density regulated re-initiation and release factor)
- ASAP1 (ArfGAP with SH3 domain, ankyrin repeat and PH domain 1)
- CRIM1 (cysteine rich transmembrane BMP regulator 1)
- MCL1 (MCL1 apoptosis regulator, BCL2 family member)
- TM4SF1 (transmembrane 4 L six family member 1)
- MTHFD1L (methylenetetrahydrofolate dehydrogenase (NADP+ dependent) 1 like)
- AGAP1 (ArfGAP with GTPase domain, ankyrin repeat and PH domain 1)
- LRRFIP1 (LRR binding FLII interacting protein 1)
- CALR (calreticulin)
- MKI67 (marker of proliferation Ki-67)
- RPL4 (ribosomal protein L4)
- UBC (ubiquitin C)
- APP (amyloid beta precursor protein)
- MARCHF4 (membrane associated ring-CH-type finger 4)
- SET (SET nuclear proto-oncogene)
- NEDD4L (NEDD4 like E3 ubiquitin protein ligase)
- SPTBN1 (spectrin beta, non-erythrocytic 1)
- CAVIN1 (caveolae associated protein 1)
- SVIL (supervillin)
- COPA (coat protein complex I subunit alpha)
- UBR4 (ubiquitin protein ligase E3 component n-recognin 4)
- CANX (calnexin)
- CORO1C (coronin 1C)
- DPYSL2 (dihydropyrimidinase like 2)
- PRKDC (protein kinase, DNA-activated, catalytic subunit)
- DOCK5 (dedicator of cytokinesis 5)
- ETS1 (ETS proto-oncogene 1, transcription factor)
- SLC16A1 (solute carrier family 16 member 1)
- PPP1R15A (protein phosphatase 1 regulatory subunit 15A)
- BIRC6 (baculoviral IAP repeat containing 6)
- RRP12 (ribosomal RNA processing 12 homolog)
- JMJD1C (jumonji domain containing 1C)
- HDGF (heparin binding growth factor)
- CAMTA1 (calmodulin binding transcription activator 1)
- P4HA1 (prolyl 4-hydroxylase subunit alpha 1)
- MAGEA4 (MAGE family member A4)
- SRP54 (signal recognition particle 54)
- GOLGB1 (golgin B1)
- ZNF638 (zinc finger protein 638)
- KPNA4 (karyopherin subunit alpha 4)
- MYL12A (myosin light chain 12A)
- ATP13A3 (ATPase 13A3)
- GFPT1 (glutamine--fructose-6-phosphate transaminase 1)
- PTPRN2 (protein tyrosine phosphatase receptor type N2)
- PLOD2 (procollagen-lysine,2-oxoglutarate 5-dioxygenase 2)
- ICAM1 (intercellular adhesion molecule 1)
- SPIRE1 (spire type actin nucleation factor 1)
- MACF1 (microtubule actin crosslinking factor 1)
- LATS2 (large tumor suppressor kinase 2)
- YWHAQ (tyrosine 3-monooxygenase/tryptophan 5-monooxygenase activation protein theta)
- IPO7 (importin 7)
- DNAJA1 (DnaJ heat shock protein family (Hsp40) member A1)
- UBASH3B (ubiquitin associated and SH3 domain containing B)
- P4HB (prolyl 4-hydroxylase subunit beta)
- KTN1 (kinectin 1)
- JUN (Jun proto-oncogene, AP-1 transcription factor subunit)
- STIP1 (stress induced phosphoprotein 1)

Decreased expression (100):
GAPDH TMSB10 RAD51B TFPI2 IMMP2L PDE4D EGR1 STAT1 PFN1 TUBA1B BBX THSD4 NCOA7 EXOC4 VIM BABAM2 DENND5B RIMS2 SMAD3 SLC38A2 TPI1 ADGRG6 RACK1 TUBB ZMYND8
TBC1D5 BCAS3 RPL12 HMGA2 RPS21 IGF1R PDE10A RPL32 PPM1L NIPBL ZBTB20 TAS2R14 HSPA5 RYR3 TANC2 HSP90AA1 PHF21A MED13L AP1S3 PABPC1 ANKRD12 FNDC3B NFE2L2 SMYD3 KMT2C
ARID2 PARP14 R3HDM2 SP3 HMGA1 SRGAP1 FBXO11 PTMA PRRC2C PCNX1 SBF2 PPP2R5E ZMYM2 NAP1L1 SPDYA MKLN1 CDK13 S100A11 EFNA5 PNISR CDKAL1 PNPT1 ATRX GNAS RPLP1
CACNA2D1 SEPTIN7 RBPJ RPLP0 TUBA1C ITSN1 RPS27 WDPCP AP3B1 KCNMA1 FMN1 TMEM131 SLC8A1 BAZ2B LUC7L2 SHANK2 BTBD9 TLK1 EGFR FTL SENP6 FUT8 WASF2 ZNF292 UBE2D3
